Organism: Homo sapiens
Source: Harmonizome dataset LINCS L1000 CMAP Signatures of Differentially Expressed Genes for Small Molecules
Set type: small molecule perturbation
Association: gene-small molecule associations by differential expression of gene following small molecule perturbation
Measurement: gene expression by L1000 assay

Increased expression (147):
SGK1, PFKM, ADH1B, MYH11, ME1, TRIM2, TSKU, ECM1, CAPG, NPTX2, SDCBP, PLIN2, GLRX, DUOX2, MAOA, SYT1, GALNT6, LGALS3BP, L1CAM, SLC11A2, FOXO4, SLC67A1, STC1, VIM, SCNN1A,
PLPP2, CYP1B1, PLAU, PIK3R3, ADAMTS1, IGF2BP3, RNF128, LIPA, FCGR2B, SCD, CRYBG1, MMD, GDF15, PCCA, SULT1A1, IGFBP6, 1060P11.3, ABCC3, NUCB2, CPS1, CD14, CES1, TPSAB1, ASPH, PLS1,
GPX2, ENAH, GSE1, RHOBTB3, RARRES1, PROCR, PRAME, STXBP1, IER5, SLC2A6, IGSF3, CDKN1A, SULT1A2, FADS1, LIMCH1, AGR2, RNASE1, WNT5A, SERPINF1, GSTA4, SOX4, CD163, SERPINA3, DDIT4, S100A4,
SELENBP1, DNAJC12, ARL6IP5, STMN2, PHGDH, KRT18, NUPR1, CTSL, OLFM4, RAB26, TIMP1, RGS16, SLC2A3, PRSS8, FABP1, IER3, UBE2L6, ITGB2, EPS8, ITGA5, PDGFRA, PGM1, TGM2, FXYD5, CAMK2N1,
SCPEP1, S100A14, COL1A1, ZFP36L1, SLC39A8, TFPI, SYNGR3, EPHX1, IL7R, DPYSL3, VCAN, C3, MLLT11, CEACAM6, CCN1, ALDOC, AREG, TSC22D1, FN1, IL32, LAMB1, HMOX1, UCHL1, SLCO2A1, KYNU,
CP, FADS2, TXNRD1, SERPINE2, HSPA6, LGALS4, ADGRE5, LDLR, SAT1, LGALS1, DHRS7, EDNRA, RGS10, HMGCS1, ENO2, SLC7A5, NDRG1, CFD, CCNG2, CALR, TMEM45A, FBLN1

Decreased expression (36):
ADI1, APP, BIRC5, CA2, CCNA2, CDC25A, DBF4, DKK1, DUT, EIF5, FABP5, FEN1, GINS2, GRWD1, H4C3, HLA-DQA1, ICAM3, KRT14, LIG1, LMO4, LSM7, MCM4, MRPS12, MRTO4, NDUFAB1,
PCNA, POLE3, POLR2L, PPIF, RFC5, SPRR1A, SRM, TCF4, TLCD3A, TRAPPC2L, ZNF432

Set: BRD-K76938712_-666_MCF7_24.0_h_10.0_um
